Organism: Homo sapiens
Source: Enrichr library LINCS L1000 Chem Pert
Set type: genes differentially expressed after treatment with a drug or compound
Resource: https://clue.io/

Up-regulated or higher (99):
ADIRF, ALDH6A1, APLP2, ATF3, ATP6V0E2, BEX1, CCN1, CCN2, CD200, CDC42, CDH6, CERS6, CHI3L1, CKB, CLEC2B, CLGN, CLU, COL11A1, CPM, CXCL13, CYP4B1, DUSP1, EGR1, EPB41L3, EXPH5,
FAM117A, FAM3C, FOLR1, FOS, FOSB, GADD45B, GAL, GFUS, GSTP1, HBB, HCAR3, ICAM1, ID2, ID4, IDO1, IFI6, IFIT2, IL6R, IL6ST, INHBA, KLHL24, LAMP3, LDOC1, LMO3, LPAR2,
MDM2, MEG3, MT1F, MT1M, MUC1, NCAM1, NLRP2, NMU, OAT, PALLD, PAN2, PENK, PGGHG, PRDX2, PRSS21, RAC2, RBP1, RCAN1, REL, RHOV, RPL39L, SAT1, SF1, SLC35E3, SLC39A8,
SORBS2, SORD, SPEN, SPINT1, SPINT2, STC1, STC2, SYT1, TFAP2B, TGFB3, TMSB15A, TRIP6, TSPAN7, TUSC3, TYROBP, UCHL1, WFDC2, XAF1, XYLT1, ZBTB18, ZFPM2, ZNF264, ZNF652, ZSCAN18

Down-regulated or lower (66):
- AKR1B10 (aldo-keto reductase family 1 member B10)
- AKR1C1 (aldo-keto reductase family 1 member C1)
- AKR1C2 (aldo-keto reductase family 1 member C2)
- APOBEC3B (apolipoprotein B mRNA editing enzyme catalytic subunit 3B)
- ATP1B1 (ATPase Na+/K+ transporting subunit beta 1)
- CCDC86 (coiled-coil domain containing 86)
- CCL20 (C-C motif chemokine ligand 20)
- CCNA2 (cyclin A2)
- CCNB2 (cyclin B2)
- CCT5 (chaperonin containing TCP1 subunit 5)
- CD58 (CD58 molecule)
- CDC123 (cell division cycle 123)
- CDC20 (cell division cycle 20)
- CDC25B (cell division cycle 25B)
- CDK1 (cyclin dependent kinase 1)
- CEACAM5 (CEA cell adhesion molecule 5)
- CSNK1D (casein kinase 1 delta)
- CX3CR1 (C-X3-C motif chemokine receptor 1)
- DHRS2 (dehydrogenase/reductase 2)
- FCGBP (Fc gamma binding protein)
- FGB (fibrinogen beta chain)
- HMGCS1 (3-hydroxy-3-methylglutaryl-CoA synthase 1)
- HOXA10 (homeobox A10)
- HPGD (15-hydroxyprostaglandin dehydrogenase)
- HSPA8 (heat shock protein family A (Hsp70) member 8)
- IDI1 (isopentenyl-diphosphate delta isomerase 1)
- IGFBP6 (insulin like growth factor binding protein 6)
- IGHM (immunoglobulin heavy constant mu)
- IPO13 (importin 13)
- ITGB1BP1 (integrin subunit beta 1 binding protein 1)
- JCHAIN (joining chain of multimeric IgA and IgM)
- JMJD6 (jumonji domain containing 6, arginine demethylase and lysine hydroxylase)
- KRT17 (keratin 17)
- KRT20 (keratin 20)
- KRT23 (keratin 23)
- LASP1 (LIM and SH3 protein 1)
- LTF (lactotransferrin)
- MAGEA3 (MAGE family member A3)
- MSMB (microseminoprotein beta)
- NEAT1 (nuclear paraspeckle assembly transcript 1)
- NOP56 (NOP56 ribonucleoprotein)
- NR1H2 (nuclear receptor subfamily 1 group H member 2)
- NUDT9 (nudix hydrolase 9)
- PCNA (proliferating cell nuclear antigen)
- PIK3C2B (phosphatidylinositol-4-phosphate 3-kinase catalytic subunit type 2 beta)
- PNP (purine nucleoside phosphorylase)
- POU2AF1 (POU class 2 homeobox associating factor 1)
- PSMG1 (proteasome assembly chaperone 1)
- PUF60 (poly(U) binding splicing factor 60)
- RAE1 (ribonucleic acid export 1)
- RASSF2 (Ras association domain family member 2)
- RNPS1 (RNA binding protein with serine rich domain 1)
- RRM2 (ribonucleotide reductase regulatory subunit M2)
- S100A7 (S100 calcium binding protein A7)
- S100P (S100 calcium binding protein P)
- SERPINB5 (serpin family B member 5)
- SNRPB (small nuclear ribonucleoprotein polypeptides B and B1)
- SPINK1 (serine peptidase inhibitor Kazal type 1)
- TIMM9 (translocase of inner mitochondrial membrane 9)
- TLE1 (TLE family member 1, transcriptional corepressor)
- TM4SF1 (transmembrane 4 L six family member 1)
- TPX2 (TPX2 microtubule nucleation factor)
- TUBB4B (tubulin beta 4B class IVb)
- TYMS (thymidylate synthetase)
- VCP (valosin containing protein)
- XBP1 (X-box binding protein 1)

Set: LJP009 HT29 24H-CGP-60474-1.11
